Gene set: UNC 0631
Species: Homo sapiens
Database: Enrichr library Proteomics Drug Atlas 2023
Set type: proteins whose abundance changes after treatment with a compound
Resource: https://www.nature.com/articles/s41587-022-01539-0

Up-regulated or higher (147):
PTTG1IP, FGA, TAX1BP1, TPM1, TP53RK, FGFBP1, TMEM200A, INPP5J, CERK, SPINT2, MYL3, RNF167, SLC19A1, IL6ST, AREG, TIMP1, JAK1, FDFT1, TNFRSF21, FGFR2, CPA4, TTYH2, NCOA4, TNFRSF1A, TCF19,
B4GALT5, FAT1, CLN3, NDFIP1, SDC4, DES, APOB, FN1, GINM1, MYH6, TMEM248, GLCCI1, PLD3, SCD, TGFBR3, SERPINE2, MYH2, CTSL, HMGCR, LDLR, SQSTM1, LIPA, STARD4, F3, IL13RA1,
SQLE, HMGCS1, PRF1, ECM1, BMERB1, TMEM185B, CALCOCO2, ACTN2, MYH7B, LSS, SDCBP, SERINC5, GJB3, CRIM1, PYGM, APP, ERG28, ITM2B, MTMR4, RNF149, TMEM51, SERINC1, TTN, CNTRL, OSMR,
MSMO1, MFGE8, TPM2, STEAP3, HGFAC, SLC49A4, SLC38A2, TMEM59, UBL3, IDI1, GALNS, PLEKHB2, F10, FGFR4, TNFRSF10B, MYH1, MYRF, DHCR7, F13A1, APLP2, IL10RB, EREG, MFAP3L, SLC35F3, ITM2C,
FGFR1, AXL, TMEM63C, PTPRF, FTH1, ADCY3, APOE, F2RL1, LAPTM4A, DCBLD1, NBR1, CLDND1, CD63, IFNGR1, PCSK9, LRP10, CKM, TM7SF3, NPW, TNFRSF10D, MVK, SERINC3, MAP1LC3B2, NPDC1, GABARAPL2,
ZDHHC9, TYRO3, TNFSF9, SGMS2, CTSV, RNF13, FHL1, ACVR1B, HSD17B7, LRP11, FGG, PTPRS, F2R, DHCR24, UGCG, BMPR1A, STMN3, NDFIP2, HS6ST2, TSPAN3, ACVR2A, HAS3

Down-regulated or lower (144):
ABHD18, ACTL8, ADNP2, ASTE1, ATMIN, ATP6V1F, B3GALNT2, B4GALT3, BAG4, BBS10, BCL2L12, BDP1, BLOC1S3, BOLA1, CABLES2, CALU, CCDC138, CDC26, CDC34, CDX2, CECR2, CHCHD4, CMTM4, CNOT8, COA1,
CPN1, CRCP, CREBZF, CROCC2, CTSZ, CYBA, DCLRE1C, DDTL, DENND4A, DOHH, DPY30, DST, EPS15L1, ETV5, FAM117A, FAM53B, FUBP1, FUCA1, FUCA2, GANC, GATC, GID8, GLA, GLRX, GSTA1,
HELQ, HEMK2, HEXA, HINT2, HMGXB4, ISL2, KANK3, KDM3A, MAP3K20, MARCKS, MEGF8, MGA, MRC2, MXRA7, MYBPC1, NAA38, NDUFB8, NECAB3, NFKBIB, NMRK1, NQO2, NUCB2, PCLO, PDE2A, PDGFC,
PIGX, POLR2I, PPME1, PPP1R2, PPP1R2B, PREX1, PRX, PTMA, PWWP3B, RABEP1, RIBC2, RMDN2, RNF111, RNF181, SCPEP1, SELENOK, SELENOS, SF3B5, SH2B2, SH2D5, SLC41A2, SPC24, STARD7, STAT3, TIMM8B,
TMEM160, TMUB1, TOMM5, TPM2, TPM3, TPP1, TTC17, TTLL4, UBAP1, UBE2B, WTIP, XTBD1, ZC3H10, ZCCHC10, ZFP36L1, ZIC5, ZNF121, ZNF124, ZNF14, ZNF189, ZNF268, ZNF28, ZNF354B, ZNF362, ZNF417,
ZNF525, ZNF544, ZNF551, ZNF557, ZNF561, ZNF564, ZNF57, ZNF584, ZNF600, ZNF611, ZNF627, ZNF644, ZNF7, ZNF721, ZNF724, ZNF729, ZNF8, ZNF845, ZNF91
